Organism: Homo sapiens
Source: Harmonizome dataset LINCS L1000 CMAP Signatures of Differentially Expressed Genes for Small Molecules
Set type: small molecule perturbation
Association: gene-small molecule associations by differential expression of gene following small molecule perturbation
Measurement: gene expression by L1000 assay

Increased expression (49):
- 1060P11.3
- ADD3 (adducin 3)
- AKAP8L (A-kinase anchoring protein 8 like)
- ANXA1 (annexin A1)
- ANXA2 (annexin A2)
- AQP3 (aquaporin 3 (Gill blood group))
- ASNS (asparagine synthetase (glutamine-hydrolyzing))
- BHLHE41 (basic helix-loop-helix family member e41)
- CCND1 (cyclin D1)
- CD24 (CD24 molecule)
- CD59 (CD59 molecule (CD59 blood group))
- CYP1B1 (cytochrome P450 family 1 subfamily B member 1)
- DST (dystonin)
- DYRK3 (dual specificity tyrosine phosphorylation regulated kinase 3)
- EBP (EBP cholestenol delta-isomerase)
- FABP7 (fatty acid binding protein 7)
- FOSL1 (FOS like 1, AP-1 transcription factor subunit)
- IGHD (immunoglobulin heavy constant delta)
- IGHM (immunoglobulin heavy constant mu)
- IGKV1-5 (immunoglobulin kappa variable 1-5)
- IGLV2-23 (immunoglobulin lambda variable 2-23)
- IRF4 (interferon regulatory factor 4)
- ITGB4 (integrin subunit beta 4)
- ITGB5 (integrin subunit beta 5)
- ITM2C (integral membrane protein 2C)
- KLHL21 (kelch like family member 21)
- KLK6 (kallikrein related peptidase 6)
- KRT14 (keratin 14)
- KRT15 (keratin 15)
- KRT7 (keratin 7)
- LGALS3 (galectin 3)
- MME (membrane metalloendopeptidase)
- OSBPL1A (oxysterol binding protein like 1A)
- PCOLCE2 (procollagen C-endopeptidase enhancer 2)
- PDGFRL (platelet derived growth factor receptor like)
- PHLDA1 (pleckstrin homology like domain family A member 1)
- PLAT (plasminogen activator, tissue type)
- POU2AF1 (POU class 2 homeobox associating factor 1)
- PTN (pleiotrophin)
- RPS5 (ribosomal protein S5)
- S100P (S100 calcium binding protein P)
- SLC7A11 (solute carrier family 7 member 11)
- SPATS2L (spermatogenesis associated serine rich 2 like)
- SYNM (synemin)
- TFF1 (trefoil factor 1)
- TRIM29 (tripartite motif containing 29)
- VIM (vimentin)
- XPO7 (exportin 7)
- YBX3 (Y-box binding protein 3)

Decreased expression (31):
ABAT ASCL1 BCHE C4BPA COG4 CTSH CXCL10 DDAH1 DDX17 DYNLT1 EIF5A FBXL12 GATA3 HSPA1A IRF8 LGALS2 LYZ MARCKSL1 MPZL2 MT1M MYO6 NREP OXSR1 PAPSS2 PHACTR2
PSMD10 PTGS1 RALA REEP1 TBX3 TCEAL4

Gene list: BRD-K25340465_OSI-930_MCF7_24_h_0.37_um
